CRCGN009_HEPG2_24H:P21
Homo sapiens, Harmonizome dataset Carcinogenome Chemical Perturbation Carcinogenicity Signatures

2,5-dithiobiurea 9.8 um perturbation at 24 h in HEPG2 (Carcinogenome)

Set type: small molecule perturbation
Association: gene-small molecule perturbation associations by differential expression of gene following small molecule perturbation
Measurement: gene expression by L1000 assay

Increased expression (14):
RPP38 CYCS CHN1 NUDT9 C2CD2 LPAR2 ABCC5 P4HTM PPP1R13B DYNLT3 UBE2A RRS1 IKZF1 TIAM1

Decreased expression (24):
HERPUD1, TLCD3A, FASTKD5, ZNF586, ST6GALNAC2, ABL1, NT5DC2, IARS2, RNF167, NRIP1, HYOU1, THAP11, CHMP4B, TXNDC9, HSD17B11, KDM3A, CNDP2, CSK, PECR, TRIB3, PEG10, HMGCS1, ATP6V1D, TLR4
